# BTNL3

Organism: Homo sapiens
Source: Harmonizome dataset LINCS L1000 CMAP CRISPR Knockout Consensus Signatures
Set type: gene perturbation
Association: gene-gene associations by differential expression of gene A following perturbation of gene B
Measurement: gene expression by L1000 assay

butyrophilin like 3 (NCBI Entrez Gene Database, 10917)

Increased expression (250):
CSGALNACT1, FBXO11, NRN1, SORL1, LTF, PLK1, RARRES1, DIRAS3, PEG3, PRKCA, HK1, GRB14, AGR2, SRPX, XPO7, NEBL, DCXR, SLC1A1, SPARC, CBR3, EPCAM, DHTKD1, FABP7, LRP4, SORBS2,
LTA4H, SPINT2, ECI2, PCCA, CXCL5, ANXA6, STEAP1, ALCAM, PDE8B, SLC5A6, WWOX, ABAT, RNF167, DMD, CTSK, TFF1, PAK1, NAP1L2, PNMA8A, GREB1, UGP2, GPM6A, MLF1, CTSB, PRKD1,
ANKRD13C-DT, CHKB, SMARCA1, ADK, PTCH1, PSD3, PITPNC1, IMPDH2, DRC9, ANO10, MMP12, CTSS, RWDD2A, BRINP3, PCP4, CD59, TRPS1, TXNIP, GMDS, FAM169A, PTPN4, POMZP3, NANS, NFIB, TCEAL2,
RNF144A, CERS6, LSM2, PDE4B, TBCD, LTBP2, AKAP7, SSX2IP, ALDH5A1, IL2RG, SLC47A1, TMEM255A, TAPBP, MAGEA12, KRT7, ID4, ACP6, ATXN1, AK4, CD9, LEPR, TTC3, FOXG1, ZNF226, PPP1R9A,
BCLAF1, TNFAIP3, KCNN4, LRRN3, CD81, GLG1, HDLBP, CAPN6, PCYOX1, OARD1, NAP1L3, DNAJC6, BASP1, ACOX2, ADD3, ZBTB38, LEFTY1, ALDH6A1, ERAP2, HMMR, MGP, HCLS1, KCNJ16, PHKG2, GDI2,
WNT5B, TREM1, UST, PIK3R1, FERMT1, CDH1, ARRB2, TBC1D5, ESD, BIRC5, FUCA1, PPP1R7, EIF2AK2, ARHGAP6, SERPINB6, ZNF204P, ZFP36L2, PCSK1N, ZNF589, FXR1, SQOR, ATP8A1, CYRIA, TADA2A, ZNF274,
DCTN2, PLP1, CNN1, SPRED2, PIP5K1B, SLC37A4, MYRIP, TARP, BBOF1, GLB1, TRAPPC12, CALB1, NCOA1, ADGRE1, QPRT, RCAN1, UQCRC1, COL11A1, SLC38A10, MRPS18B, ACSL6, CYP1B1, ACSF2, SMCO4, PLAAT1,
AUTS2, MAGEA3, CRYL1, CYP4F3, BACE2, IRF6, DSP, CNR1, SND1, TKTL1, MEPCE, DENND4C, VCAN, LAGE3, FGFR3, GRIA2, CLEC11A, PPP2R5C, LIPT1, TOP2B, SH3GL2, EPRS1, F8, ZDHHC14, CRIPT,
GPD1L, SPCS1, EIF4B, ARL3, MT1HL1, C1orf115, NARF, THYN1, RPL36AL, NCALD, ZMIZ2, MACROD1, TBC1D1, MDC1, MTARC2, NME4, MAN1C1, TMT1A, PLPP3, BRCA1, WWTR1, CEP70, ZIC1, SLC15A2, AGBL5,
SELENOP, AHI1, KLRC3, DYNC2LI1, ITK, SYT1, MT1H, IQGAP2, KCNMA1, TDRD3, MTMR4, GLIPR1, CCT4, CTNNA2, TPX2, DDHD2, MRTFB, FAM168A, RAB20, SETMAR, MPPED2, HPF1, MIPEP, GLT8D1, CADPS2

Decreased expression (250):
DNAJA3, CA2, FABP4, CHAC1, IFI44L, CLEC2B, CXCL14, HSPA1A, FABP5, LSM5, HSPB8, SERPINB2, IFI27, RTN2, ISG15, TIMP3, IFIT3, SPINK1, IFIT1, ADIRF, CRABP2, LY6E, G0S2, MX1, RSAD2,
PLK2, LGALS3BP, OLFML2A, IFI6, AKR1C3, CASP7, HOXD1, RND3, SPON2, GUSBP3, CXCL10, DYNLL1, CALML3, SNAI2, SLC38A1, AKR1C1, GNG11, SST, HPGD, MAPK6, AKR1C2, CRYAB, RNASE1, TNFSF10, AGT,
LGALS13, CNN3, XAF1, S100A2, KLK6, ASNS, COXFA4L2, TTN, DDX60, EXT1, TM4SF1, CPB1, SUPV3L1, SPRR1A, ABLIM1, CD69, CD55, KRT14, HSD17B2, S100A4, FN1, PMP22, TYMP, PLEKHM1, CKM,
LY6D, PPP1R15A, FRZB, ADM, CD40, ECM1, PLXDC1, SLC6A3, TPPP3, DEFB1, AZGP1, WSB1, SCGB2A1, RGCC, CHIC2, PPP1R3C, AMIGO2, BTBD3, CD36, RTP4, DDX21, ANXA4, RABGGTB, CYB5A, CYP4B1,
KRT17, IFI44, KCNS3, KRT6B, KRT23, KRT16, MBL2, CFB, SPRR2B, EMP1, MYRF, TSPAN3, CLCA4, PLPP2, KLK7, YBX3, CHI3L1, SLC75A1, HSPA6, GABRE, GAREM1, ARHGAP29, OAS3, NXN, EPHA2,
PTP4A3, BEX1, SERPINB5, PCLAF, ATF3, PPL, P3H2, SPRR3, MX2, ACKR3, GBP1, STX3, REC8, IL1RN, BCAT2, CLIC5, MB, TNNI1, SLCO3A1, DSG3, PFDN4, MFAP4, SPRR1B, DUSP1, SOWAHC,
KLK5, SLC38A2, SLCO4A1, LOX, TGM1, RHOBTB3, MMP11, MYL11, BST2, CCL20, PLCXD1, COL16A1, MYL1, ARNT2, MIR22HG, DCN, CPE, PCGF3, TNFAIP6, PCSK6, TMED5, AMOTL2, CDC42EP1, TMEM259, PLAAT3,
CLEC3B, SGK1, RARRES2, LRP8, FOXF2, RGS16, ASPA, KLK11, KRT13, SAMD9, AKR1B10, MYBPC2, GSN, LIF, SLC30A1, TNNI2, IER5, STC2, KLK8, HMOX1, FAM13B, MYC, IRF7, RGL1, ASS1,
SPATS2L, TNNC1, CXCL11, DUSP11, LCP1, IRAG2, KRT5, MYL2, CTSL, SERPINB4, SCGB1D2, CCNL2, TPSAB1, STAM, ADIPOQ, KRT6A, KLK10, IDO1, APOB, HBEGF, MYBPC1, TAGLN, MXRA5, PARP12, GADD45A,
DAAM2, CTSG, GREM1, PPIC, GCNT3, TFPI2, LAPTM4B, TMEM165, KIAA0930, HSPA9, AHR, TENT4A, ADO, HERC6, CITED2, CRCT1, OAS1, PLIN1, FKBP4, SMAD7, FADS3, GLT8D2, PDZK1IP1, IPO13, TACSTD2

Link: https://ncbi.nlm.nih.gov/gene/10917
